Organism: Homo sapiens
Source: Enrichr library LINCS L1000 Chem Pert
Set type: genes differentially expressed after treatment with a drug or compound
Resource: https://clue.io/

Up-regulated or higher (104):
- GRM5 (glutamate metabotropic receptor 5)
- DOCK6 (dedicator of cytokinesis 6)
- SOX11 (SRY-box transcription factor 11)
- EI24 (EI24 autophagy associated transmembrane protein)
- PACC1 (proton activated chloride channel 1)
- BTD (biotinidase)
- PLCE1 (phospholipase C epsilon 1)
- CDKN2D (cyclin dependent kinase inhibitor 2D)
- DCAF10 (DDB1 and CUL4 associated factor 10)
- IL15 (interleukin 15)
- INHBE (inhibin subunit beta E)
- VAMP2 (vesicle associated membrane protein 2)
- ARID5B (AT-rich interaction domain 5B)
- GRID2 (glutamate ionotropic receptor delta type subunit 2)
- ZC3H7B (zinc finger CCCH-type containing 7B)
- DAPK1 (death associated protein kinase 1)
- HSD17B11 (hydroxysteroid 17-beta dehydrogenase 11)
- SYTL2 (synaptotagmin like 2)
- MVB12B (multivesicular body subunit 12B)
- ERLIN1 (ER lipid raft associated 1)
- APIP (APAF1 interacting protein)
- RRP8 (ribosomal RNA processing 8)
- CBLL1 (Cbl proto-oncogene like 1)
- NOTCH1 (notch receptor 1)
- TGFB2 (transforming growth factor beta 2)
- COPZ1 (coat protein complex I subunit zeta 1)
- NR0B2 (nuclear receptor subfamily 0 group B member 2)
- XPNPEP2 (X-prolyl aminopeptidase 2)
- PSG3 (pregnancy specific beta-1-glycoprotein 3)
- CREB1 (cAMP responsive element binding protein 1)
- BCAP29 (B cell receptor associated protein 29)
- PHGDH (phosphoglycerate dehydrogenase)
- CRBN (cereblon)
- CILP (cartilage intermediate layer protein)
- NPAS2 (neuronal PAS domain protein 2)
- SNHG20 (small nucleolar RNA host gene 20)
- ZNF512B (zinc finger protein 512B)
- KIFC3 (kinesin family member C3)
- ITGA8 (integrin subunit alpha 8)
- SYK (spleen associated tyrosine kinase)
- NR0B1 (nuclear receptor subfamily 0 group B member 1)
- EPS15 (epidermal growth factor receptor pathway substrate 15)
- C5 (complement C5)
- FERRY3 (FERRY endosomal RAB5 effector complex subunit 3)
- WFDC8 (WAP four-disulfide core domain 8)
- RBM15B (RNA binding motif protein 15B)
- LRFN4 (leucine rich repeat and fibronectin type III domain containing 4)
- CCKAR (cholecystokinin A receptor)
- PPP1CA (protein phosphatase 1 catalytic subunit alpha)
- CERS4 (ceramide synthase 4)
- ADD3 (adducin 3)
- RENBP (renin binding protein)
- IPO9 (importin 9)
- P2RY14 (purinergic receptor P2Y14)
- CLCNKB (chloride voltage-gated channel Kb)
- XBP1 (X-box binding protein 1)
- CLEC16A (C-type lectin domain containing 16A)
- AASS (aminoadipate-semialdehyde synthase)
- OLFML2B (olfactomedin like 2B)
- NCK1 (NCK adaptor protein 1)
- CDHR1 (cadherin related family member 1)
- MNAT1 (MNAT1 component of CDK activating kinase)
- ITGBL1 (integrin subunit beta like 1)
- ADAMTS8 (ADAM metallopeptidase with thrombospondin type 1 motif 8)
- MELK (maternal embryonic leucine zipper kinase)
- ZNF132 (zinc finger protein 132)
- PAX4 (paired box 4)
- ITGB5 (integrin subunit beta 5)
- CCL25 (C-C motif chemokine ligand 25)
- LAMP2 (lysosome associated membrane protein 2)
- NOX1 (NADPH oxidase 1)
- NPY (neuropeptide Y)
- ZNF329 (zinc finger protein 329)
- NR3C1 (nuclear receptor subfamily 3 group C member 1)
- AKT1 (AKT serine/threonine kinase 1)
- CCT8 (chaperonin containing TCP1 subunit 8)
- DPYSL4 (dihydropyrimidinase like 4)
- DICER1 (dicer 1, ribonuclease III)
- KDM4A (lysine demethylase 4A)
- PDE4DIP (phosphodiesterase 4D interacting protein)
- HOXB8 (homeobox B8)
- SIRT3 (sirtuin 3)
- ULBP1 (UL16 binding protein 1)
- RBCK1 (RANBP2-type and C3HC4-type zinc finger containing 1)
- ADCY2 (adenylate cyclase 2)
- GSTA3 (glutathione S-transferase alpha 3)
- C2CD5 (C2 calcium dependent domain containing 5)
- KRT5 (keratin 5)
- ARHGEF3 (Rho guanine nucleotide exchange factor 3)
- NFIB (nuclear factor I B)
- HDC (histidine decarboxylase)
- PIGF (phosphatidylinositol glycan anchor biosynthesis class F)
- ADH5 (alcohol dehydrogenase 5 (class III), chi polypeptide)
- PTK2B (protein tyrosine kinase 2 beta)
- COX7C (cytochrome c oxidase subunit 7C)
- CD40 (CD40 molecule)
- PRKCI (protein kinase C iota)
- HLF (HLF transcription factor, PAR bZIP family member)
- MAPKBP1 (mitogen-activated protein kinase binding protein 1)
- COCH (cochlin)
- CASP1 (caspase 1)
- KCNMA1 (potassium calcium-activated channel subfamily M alpha 1)
- MAGOHB (mago homolog B, exon junction complex subunit)
- EPCAM (epithelial cell adhesion molecule)

Down-regulated or lower (71):
- ABCD1 (ATP binding cassette subfamily D member 1)
- ABCF3 (ATP binding cassette subfamily F member 3)
- ADAM3A (ADAM metallopeptidase domain 3A (pseudogene))
- ADD3 (adducin 3)
- ADGRE5 (adhesion G protein-coupled receptor E5)
- ADRB2 (adrenoceptor beta 2)
- AKAP9 (A-kinase anchoring protein 9)
- ANKRD12 (ankyrin repeat domain 12)
- APOC4 (apolipoprotein C4)
- ARHGAP15 (Rho GTPase activating protein 15)
- ARL1 (ARF like GTPase 1)
- ASGR2 (asialoglycoprotein receptor 2)
- BCAT1 (branched chain amino acid transaminase 1)
- BNC2 (basonuclin zinc finger protein 2)
- BTC (betacellulin)
- C6orf62 (chromosome 6 open reading frame 62)
- CAPN2 (calpain 2)
- CAPNS1 (calpain small subunit 1)
- CASP3 (caspase 3)
- CASP7 (caspase 7)
- CCDC88A (coiled-coil and HOOK domain protein 88A)
- CCL5 (C-C motif chemokine ligand 5)
- CD81 (CD81 molecule)
- CDC25A (cell division cycle 25A)
- CDK1 (cyclin dependent kinase 1)
- CDKN1A (cyclin dependent kinase inhibitor 1A)
- CDSN (corneodesmosin)
- CENPC (centromere protein C)
- CEP350 (centrosomal protein 350)
- CHMP6 (charged multivesicular body protein 6)
- CLN3 (CLN3 lysosomal/endosomal transmembrane protein, battenin)
- CLSTN1 (calsyntenin 1)
- CMA1 (chymase 1)
- CNOT4 (CCR4-NOT transcription complex subunit 4)
- CNOT6 (CCR4-NOT transcription complex subunit 6)
- COPB2 (coat protein complex I subunit beta 2)
- CPNE1 (copine 1)
- CSTF1 (cleavage stimulation factor subunit 1)
- CTNNA1 (catenin alpha 1)
- DDOST (dolichyl-diphosphooligosaccharide--protein glycosyltransferase non-catalytic subunit)
- DEPP1 (DEPP autophagy regulator 1)
- DNPH1 (2'-deoxynucleoside 5'-phosphate N-hydrolase 1)
- DPY19L2P2 (DPY19L2 pseudogene 2)
- EAF2 (ELL associated factor 2)
- EED (embryonic ectoderm development)
- EML3 (EMAP like 3)
- ESRRA (estrogen related receptor alpha)
- ESS2 (ess-2 spliceosome associated protein)
- EVA1B (eva-1 homolog B)
- EXTL1 (exostosin like glycosyltransferase 1)
- FBN2 (fibrillin 2)
- GPR161 (G protein-coupled receptor 161)
- GRB14 (growth factor receptor bound protein 14)
- GUK1 (guanylate kinase 1)
- HFE (homeostatic iron regulator)
- HNRNPL (heterogeneous nuclear ribonucleoprotein L)
- ICA1 (islet cell autoantigen 1)
- IKBKB (inhibitor of nuclear factor kappa B kinase subunit beta)
- KNOP1 (lysine rich nucleolar protein 1)
- KYAT3 (kynurenine aminotransferase 3)
- NRIP1 (nuclear receptor interacting protein 1)
- PTK2 (protein tyrosine kinase 2)
- QTMAN (queuosine-tRNA mannosyltransferase)
- RAB27A (RAB27A, member RAS oncogene family)
- SMNDC1 (survival motor neuron domain containing 1)
- SRC (SRC proto-oncogene, non-receptor tyrosine kinase)
- TARBP1 (tRNA guanosine 2 -O-methyltransferase TARBP1)
- TGFBR2 (transforming growth factor beta receptor 2)
- ZNF83 (zinc finger protein 83)
- ZNF862 (zinc finger protein 862)
- ZNF91 (zinc finger protein 91)

Set: CPC014 VCAP 24H-c3930-10.0
